Organism: Homo sapiens
Source: Harmonizome dataset LINCS L1000 CMAP Chemical Perturbation Consensus Signatures
Set type: small molecule perturbation
Association: gene-small molecule associations by differential expression of gene following small molecule perturbation
Measurement: gene expression by L1000 assay

Increased expression (257):
CRYGC ERICH1 MAML3 CRYGA GPR45 NFKBIE RELB IL10 EGR1 WWTR1 PRAMEF12 TNFRSF12A KCNK13 POLR1F NPPA HES2 NOP16 VWA7 KCNQ3 PRDM11 NUBP2 CDH8 PTRH2 SPHK1 EPM2A
TAAR3P NOP14 LBX1 CYRIB QTRT1 DDA1 GUCA1B BMAL1 IL1B MOS TAF6L ANXA3 NXPE3 RABEPK LINC02249 OR7C2 PITX3 ANO2 HTR1A URM1 SNRPE CPA4 PRRG2 ANKRD53 PCDHA10
ZNF696 MCL1 TNFAIP2 TNPO2 ELOC LIF IKZF4 IER3 FOXD3 SLC25A32 VTI1B HNRNPAB TAS2R4 LRRC75B BCL2L1 BTNL3 OXCT2 GTF3A ADAM29 JUNB THBS1 EDN1 TRHR CCDC40 CHRNA10
GUCY1A2 GSDMD ALG5 PPRC1 AP5S1 ALS2CL LLPH CAVIN3 HSF2BP PART1 WDR4 RXFP3 FRMD1 MAGEC2 SYNCRIP BCL7C WNT8B SLC35F2 ZBTB32 SLC25A37 SRPX2 PKD2L1 TNFRSF10C ANXA5 IFNGR2
SLIRP TUSC2 PDGFA DKK4 PDCD1 TEX12 ANKRD36BP2 SAMD4A GEMIN7 TIPIN ITGB4 ERG SGK1 SPINT3 PAK1IP1 PNPO SLC18A1 TPI1 FXN RNF115 PCDHB11 URB2 NBN SERPINA1 PREX2
SYDE1 CCNA2 HOXA10 NHP2 IL32 EXOSC5 ASMTL-AS1 F2RL1 PNO1 C1orf56 BRD7P3 PCDHB6 KCNA10 BYSL DCTPP1 KRT83 SNHG20 GLP2R GDF2 EXD3 HSD3B1 DKK1 QPCTL CCR8 TMA7
SOCS3 ZBTB25 GRK1 PRLH DEGS1 SLC7A9 PKD1L1-AS1 HOXC4 MRPL24 EEF1E1 PON2 ABO HRH2 PDLIM1 SNRPB NDUFS6 GRPEL1 LGALS14 LILRA1 ACOT9 ALDH1B1 LRIT1 RPS6KA3 PACC1 OPA3
CINP MCMBP GPR4 POMT2 LRRC32 PDE4D TPSD1 GHSR NFKB1 DHX15 GNL3 PPIF CHRNE FOS FAM174C ADGRB3 MFNG CCN2 ATF1 TRIB1 HES1 ZNF668 HOXA6 METTL1 NFKBIA
WARS2 TMEM143 PXDC1 COQ2 EMX1 EFNA2 RRS1 NOS1 GJA3 ARHGEF10 TRMT61A RNF126P1 GPR32 ERH NRL HOXC13 ATG3 PRPH2 STXBP2 CDK4 ZNF236 SIK1 RAB32 UBL4A PLEK2
CDK17 MATN3 CRIP2 PAEP SNAI1 DSE DDN ZNF8 WNT7A DTYMK KRT8 PRMT7 RAMP2 THOC6 CCZ1B COX5A COL8A1 GBX1 C3orf52 VENTX PHLDA3 CEACAM3 TIMM13 PHLDA2 MOSPD3
GJA5 OXT EOGT SLC31A2 NELFCD TSHZ2 DDRGK1

Decreased expression (251):
OR2W1, SCUBE3, FOXE3, PCK2, AKAP9, ZNF550, VPS39, SETX, ERCC5, ARHGAP25, MARS1, AARS1, ZNF695, PHGDH, USP47, AMOT, RPL41, PEX1, FBXO4, RPL7A, CALCOCO2, ADRA1D, ALDH9A1, IK, SEC14L4,
PEF1, HTATSF1, SPAG5, STAMBPL1, PRKAB1, KLF8, WIPF2, ACAP2, LILRB5, ACRV1, FBXO42, BCL2L13, JAK1, CARS1, IMMT, COLGALT2, TCL6, OLFM1, PRPF8, SPECC1L, ATP1B4, KNTC1, NRXN3, KIF4A, BLTP1,
UBE2L3, PUM1, KCNH2, TRAPPC11, DLG3, LRRC8B, GSDMB, CLCN3, OR2B6, NEK1, MBD4, MIR600HG, KPNA6, TERF2, PPME1, ESYT1, FANCG, CHIA, TFIP11, POU2F3, PTPN4, AP1G1, FAM117A, IDH1, GLG1,
ZNF274, NASP, PPFIA1, TNRC6B, CCDC30, VPS45, ACO2, CNOT1, CCR2, DHX8, SLC25A20, PLCXD1, TPP1, ASNS, EP400, PIK3C2G, NBAS, KLKB1, TMEM97, CWC25, USP16, NUPR1, PHF3, TNPO3, DGS2,
RNF41, ZNF280A, RPA1, MAPK1, DOP1B, CUL4B, PIKFYVE, ZC3HAV1, TRPA1, IQSEC2, SERP1, UBR4, SYF2, ZNF154, PRSS16, GPR162, TOMM70, AQR, TMBIM6, PI4KA, PHF8, CNTRL, LGMN, NCAPD2, FAM184A,
SCN3A, SF3B2, SLC6A16, BTAF1, ZBTB5, PDIA4, LPAR3, MYOC, ZDHHC11, RTN3, KLHDC10, CNNM2, ATP2B4, ADAM5, GABRB1, RNF24, P4HA2, AMMECR1, ARHGEF10L, TTC3, TSC22D3, ANKRD13C-DT, CRKL, RUBCN, SNX13,
ZNF263, UNC13B, NCOA3, CBS, CEP152, CKAP5, COPB1, SLC35E2B, NAXD, OGA, CLASP1, KCNJ14, ARHGEF7, LGR5, JARID2, APP, CYFIP2, MMP20, NSD3, GOT1, THRA, GOLGA4, ACO1, PPP1R10, MARK3,
CPEB1, CABIN1, STUM, RAF1, WDR19, ABI3BP, TSBP1, MAN2A1, PPP6R3, MAP1A, CCS, ERLIN2, CBX7, DIP2C, CDCA8, GABRA6, STIM1, TPX2, SND1, SEC16A, PPIL2, ZNF273, AFF1, PDXDC1, TMEM151B,
ZNF253, GNAZ, ZIC3, ULBP1, NMRK1, IGF2R, COL1A2, PABPC1, GSE1, PRODH, GALNT12, PTPN22, GOLGB1, LOC730101, RERE, USP24, TYW1, GLOD4, EIPR1, NFASC, GTF2E2, SNRNP200, LONP1, VCP, RNF2,
JADE1, ABTB2, IKZF2, RGP1, BUD31, TPST2, POFUT2, CPSF4, PTK2B, GRK3, RDH16, ATRN, USP9X, MEFV, PHF21A, CLEC4M, PSAT1, GCC1, XIAP, DHTKD1, BEX1, CTR9, SUMO1, XYLT1, SYK,
SNX2

Gene set: furazolidone
